Organism: Homo sapiens
Source: Harmonizome dataset CMAP Signatures of Differentially Expressed Genes for Small Molecules
Set type: small molecule perturbation
Association: gene-small molecule associations by differential expression of gene following small molecule perturbation
Measurement: gene expression by microarray

Increased expression (100):
IDH3G, TSC22D2, CAMK4, TNK2, DGKQ, EXTL3, CYLC1, CTSF, SCARB2, VDR, SPTAN1, ANGPTL2, SP140, PAPSS2, SLC67A1-AS, KCNK10, ELK4, GPATCH4, RNF17, GYG2, GRM7, BTN3A1, ADA2, CLCN7, BAIAP2,
PLEC, AKAP8L, MPP3, AREG, MYL11, OR7E156P, NEB, SELPLG, ARHGEF16, IGLL1, LILRB3, CCNJL, MYL4, CAV2, CXCL11, ABTB2, SFI1, PTCRA, FOXC1, THAP3, RAP1GAP2, GPRIN2, CYP2A6, PRDM11, ATXN2L,
CPED1, RAP1GAP, IGFBP4, ACACB, ZNF696, F2RL3, GP5, FGFR1, TBKBP1, DTNB, COPE, SEMA4C, PGAP3, SLC25A23, ICAM5, IGFBP2, SERPINE1, GLP1R, THSD7A, PLAC4, KLK13, DCAF4, GPR153, NOCT, CLTA,
CA8, MUC3A, ARMC6, CA11, RSPH14, MNMIP1, NLE1, ETV1, ZNF234, SLC12A4, NPFFR1, SLC17A2, USP7, SPOCK2, RPL10L, NALF1, RDH5, CCDC40, ST7L, PDLIM5, MASP1, NF2, AIF1, CYP27A1, CSDC2

Decreased expression (100):
AAAS, ADAM23, ADGRE5, AOAH, AP1G2, ARF5, ARFGAP1, ARHGEF10L, C11orf21, C3, CD82, CLCN6, CLEC2D, CSNK1G3, DEPTOR, EDC3, EDC4, EEF2KMT, EGR2, EPHX1, ERI3, FAM114A1, FAM204A, FAM50B, FANCC,
FBRS, FBXL15, FBXL6, FGL2, FMO4, FPGS, FZD2, GALE, GJA1, GUSBP3, HERC6, HMGB3, HPSE, IFI30, IFIT1, IFIT3, INPP5E, KBTBD4, KCNA3, L2HGDH, LNPEP, LZTR1, MDM4, METTL16, MFSD11,
MICAL3, MKLN1, MPST, MTNAP1, MXD3, NEIL3, NT5M, NTSR1, OTUD3, PGPEP1, PIGT, PLEKHA5, PPAN, PRKAR2B, PTTG3P, RASSF1, RFTN1, RGP1, RNF126P1, RPAP1, RWDD3, SCAND1, SERINC5, SHPK, SKI,
SLC10A3, SLC15A3, SLC31A1, SLFN12, SNHG20, SP1, SPAG4, SPR, STRN, STX1A, THAP10, TMEM127, TRABD, TRAPPC2L, TRPS1, TTI1, TWNK, TYW2, UNC93B1, ZBTB48, ZMAT3, ZNF250, ZNF468, ZNF493, ZNF816

Gene list: molindone-2917
